Gene set: curcumin 969516 human GSE10896 sample 3408
Species: Homo sapiens
Database: Enrichr library Drug Perturbations from GEO
Study: GSE10896
Set type: genes differentially expressed after treatment with a drug or compound
Resource: http://www.ncbi.nlm.nih.gov/geo/

Up-regulated or higher (215):
ACOT9, ACTB, AHCYL1, AKR1C2, ALDOA, ANP32B, ANXA1, ANXA2, ARF4, ATF3, ATF4, ATP6V0B, B2M, BCAP31, C3, CCL1, CCL2, CCL3, CCL4, CCL8, CDK5RAP2, CFL1, CHCHD2, CSTB, CXCL8,
DAD1, DAP3, DCSTAMP, DDIT4, DNAJB1, DNAJB9, DUSP5, EEF1A1, EEF1A1P9, EEF1G, EIF1, EIF5, EPB41L4A-AS1, FABP4, FAU, FGR, FTH1, FTH1P5, FTL, GAPDH, GARS1, GFPT1, GLA, GLRX, GPAT3,
GPX4, GSTO1, H2AC19, H2AC6, H2BC12, H2BC5, H3-3B, HERPUD1, HLA-A, HLA-B, HLA-C, HMOX1, HSP90B1, HSPA1A, HSPA1B, HSPA6, HUWE1, HYOU1, IARS1, IER2, IER3, IER5, IFI30, IFI6, IL1B,
IL1RN, INHBA, INSIG1, IRF7, ISG15, JTB, KDELR2, LCP1, LGALS1, LTAP1, MANF, MEA1, MGST1, MIR4435-2HG, MKNK2, MMP1, MMP7, MRFAP1, MRPS6, MT-CO1, MT-CO2, MYDGF, NDUFS5, NFE4, NIBAN1,
NOP53, NQO1, OAZ1, OSTC, P4HB, PDIA4, PGD, PGRMC1, PLAUR, PLEK, PMAIP1, PPIA, PPIB, PRDX1, PSAT1, PSMA6, PSMA7, PSMB1, PSMB3, PSMB4, PSMB5, PSMC4, PSMD11, PSMD14, PSMD8,
PSME2, PTDSS1, RAB5IF, RABAC1, RGCC, RGS16, RGS2, RNF181, RPL10, RPL12, RPL13A, RPL13AP6, RPL17, RPL23, RPL23A, RPL27, RPL27A, RPL30, RPL32, RPL34, RPL36A, RPL36AL, RPL39, RPL41, RPL8,
RPL9, RPLP0, RPLP1, RPS12, RPS15, RPS15A, RPS17, RPS18, RPS20, RPS23, RPS28, RPS3, RPS5, S100A10, S100P, SEC11A, SEC11C, SEC13, SEC31A, SEC61A1, SEC61B, SEC61G, SELENOK, SELENOS, SERF2,
SF3B5, SLC25A6, SLC3A2, SLC7A11, SMAD7, SNHG32, SNHG6, SNRPB, SOD1, SPCS2P4, SPP1, SQOR, SRGN, SRXN1, SSR3, TALDO1, TDP2, THBD, TIMP1, TM4SF1, TMEM158, TMSB10, TNFRSF12A, TPT1, TRAM1,
TRIB3, TSLIG1, TUBA1C, TUBA4A, TXN, TXNIP, TXNRD1, UBA52, UBB, UBC, UPP1, UXT, VIM, ZFAND2A, ZFAS1

Down-regulated or lower (385):
ITGA6, ADAM9, NDUFC2, IRS2, PGAM1, ABHD17C, UBL5, CXCL11, CDC42SE1, PFN1, TXNDC12, ARHGDIB, CD36, PIK3AP1, CD99, RAB10, CAPZB, IFNGR1, OAT, ITGB2, NARS1, SCP2, MERTK, LASP1, RNF149,
CMTM6, FCGR2B, RNPEP, ASAH1, TNFSF13B, ADGRE1, NDUFB3, PDK1, RALA, VSIG4, LYSET, NCF1C, SH3KBP1, MT1H, PKM, CSK, CST7, ACTN1, IFITM2, SLC20A1, MAFB, ATP5PB, SUMO4, S100A4, SLAMF8,
RPS9, TM9SF2, ITM2B, CERS2, MSN, PSMB9, HCK, FAP, TPSAB1, RSAD2, SRP14, RBMS1, MT-CO3, RPS14P3, ALOX5AP, COX5B, AHRR, RAB31, PRELID1, RTN4, CCL7, YWHAG, PTMAP5, NEK7, ABRACL,
NPC2, TMSB4X, FABP5, IFI16, RPS26, TMEM87B, PTTG1IP, ARPC2, RNF11, KPNA2, EIF2S3, GYG1, CEP170, TRIM22, SLC1A4, ARPC3, MXD1, CXCL10, MYD88, ETHE1, YWHAZ, TMEM123, PLSCR1, HSD17B11, HK1,
NPTN, NORAD, BTBD1, GNG10, ST20, TAGLN2, CTNNB1, PTPRC, PAPSS1, TMEM60, OSBPL8, LOC100507642, DDX17, RGS1, CD164, TNFSF10, CYFIP1, B3GNT2, SLC7A7, RAB7B, S100A9, ATP5MF, GLUL, CCL20, C14orf119,
PPBP, TGOLN2, ATP6V1D, PDCD10, IGF2R, CAB39, DMXL2, CDIPT, C3AR1, ATP6V1F, RAC1, CS, SH3BGRL3, ERH, NPC1, BST2, PRR13, MX2, MYL12A, PYCARD, IFI44L, STING1, SNX2, HIF1A, CES1,
MMP12, UBE2L6, SUMO2, FFAR2, RAB8A, NACA4P, AIF1, GABARAP, MNDA, NBPF15, GK3, TMA7, RIN2, GLIPR2, ACADM, ISCU, SOD2, LYN, SSB, CSF2RB, LYZ, CYBB, GPNMB, WAS, CAPZA1,
C1orf162, CBX3, SNX6, SNRPG, CMPK2, SPPL2A, TREM2, S100A11, PYGL, SUB1, TNFRSF1B, ME2, TFRC, MRPL33, SEM1, EFR3A, SRP9, GNB1, ATP6V0D2, OAS1, ANXA4, H2AZ1, MYADM, AP3S1, SIRPA,
ANXA2P2, PABPC4, RAP2A, CD163, SLA, GRN, H3P6, ATP5MC3, PNPT1, METTL9, MORF4L1, ADA, STK24, NCF1, VASP, GNS, IFIT2, HK2, ATP6V0D1, PROCR, IFI35, GPR82, CAPZA2, IFITM1, AP2S1,
MT1HL1, ARPC5, SELENOH, MITD1, ANPEP, PILRA, TRMT5, CTSA, CAPG, LAP3, GCHFR, RGS19, SELENOF, SLC26A11, ZFP36L1, ATP6AP2, ZMAT2, DYNLT1, DHX15, ARL6IP5, LAMP1, PPT1, UBA3, OLFML2B, RPL6,
ISG20, GPR84, EVI2B, CTSH, FCER1G, SMS, IFI27, DBI, MFSD1, PCBP1, SLC25A3, NAGK, ADAM10, TRAPPC8, MORF4, DPM1, RPL36, OASL, GTF3C6, SCARB2, MS4A4A, ID2, CHMP5, PNP, SHLD2,
SMNDC1, SPOCD1, ZNF281, ACSL1, LYPLA1, CTSC, TP53BP2, CORO1C, GPX1, STOM, APOC2, LAIR1, CYTIP, RRAGC, TMX1, EEF2, GTF2H3, HSPA8, CD82, TGFBR1, HDAC1, LAMP2, GPR34, BCL2A1, LMO2,
LOC100510649, DDX3X, YWHAB, C16orf54, ANXA6, WASHC5, GTF2IP1, MT-ND3, NBPF9, CALM2, PRKAR1A, CALM1, NRAS, TMEM14A, COX7A2, LYSMD2, RDH11, SERPINB2, MMGT1, CHI3L1, MCEMP1, SH3BGRL, CITED2, CCR1, ATP6AP1,
MICU2, CAP1, NSA2, PTMA, PLP2, TOR1B, MYO1F, EIF4A1, LY96, LAPTM4A, AP2M1, UQCRH, APEX1, PRDX3, MOB1A, IVNS1ABP, USP18, GLB1, AP1S2, CTSD, FCGR1BP, BMI1, IFIT1, CORO1A, ATP6V1B2,
RALB, ATP5ME, SLC25A5, CUTA, RASSF2, CXCL6, STAT1, COMMD8, CCL5, MMP8, CHSY1, CD52, NCF4, SNX10, MIR1244-3, FLNA, GIMAP2, HNRNPK, UBA2, TPSB2, ADPGK, TYROBP, GABARAPL2, NPM1, OLIG1,
IFIT3, HNRNPA3, UBE2E1, ACTG1, HEXB, IQGAP1, IFNGR2, CTSB, NOTCH2, CCT3
